Gene list: BRD-A18328003_GDC-0980_A375_24_h_3.33_um
Species: Homo sapiens
Database: Harmonizome dataset LINCS L1000 CMAP Signatures of Differentially Expressed Genes for Small Molecules
Set type: small molecule perturbation
Association: gene-small molecule associations by differential expression of gene following small molecule perturbation
Measurement: gene expression by L1000 assay

Increased expression (129):
MAB21L1 CD55 GSDMB SERPINF1 OPHN1 TOMM20 ASAH1 ANXA4 TPSAB1 NEAT1 GSE1 1060P11.3 CCNB1IP1 CCN2 KIZ DCN FAM8A1 ANKRD10 PAM TPSB2 CYFIP2 FLRT3 LGALS4 SLC67A1 DARS1
RPL22 LETMD1 SPATA20 IGKV1-5 GUSBP3 HOOK2 KIAA0753 RPS6KA2 SETD6 LRPPRC QARS WDR13 OBSL1 RSRP1 SCD5 FNBP1 MGLL EIF4B CTSK EPS8 UTP14A SNHG32 CSNK2A2 CTSA IGBP1
EIF2D IMPDH2 WDR45 FN1 VWA8 CAMLG EIF3G RPL28 AHNAK2 HLA-DQA1 LPIN1 TFPI2 POLR1D AKT3 TRD GOLGA8A ASS1 SULF1 H2AC6 EMP1 CDC42EP3 HLA-DPA1 PLCB4 HLA-DRA TPP1
PTPRO MN1 LYZ CCNG2 FXR1 NOP53 RPL31 TMEM63A TRMT1 STX1A THBS2 H2AC25 SSBP2 CDK5RAP3 TRAF5 TRDV3 GREM1 ALDH5A1 CEP57 TIMM9 ASPN FEZ1 SLC38A10 DEPTOR SLC6A15
ZNF277 GBP2 PABPC4 CELF2 GPNMB APBA2 HLA-DRB1 CEMIP MTUS1 NPDC1 CEACAM6 ETHE1 SLC35E2B CYBRD1 SEMA3C COMP LXN RFNG EIF3M CLIC5 TSPAN4 RGS5 NBR1 N4BP2L2 HLA-DPB1
PTGER2 DOCK9 SERPINE2 ITM2A

Decreased expression (88):
- AK4 (adenylate kinase 4)
- ALDOC (aldolase, fructose-bisphosphate C)
- ANP32E (acidic nuclear phosphoprotein 32 family member E)
- AP2B1 (adaptor related protein complex 2 subunit beta 1)
- APOBEC3B (apolipoprotein B mRNA editing enzyme catalytic subunit 3B)
- AURKA (aurora kinase A)
- AURKB (aurora kinase B)
- BIRC5 (baculoviral IAP repeat containing 5)
- BUB1 (BUB1 mitotic checkpoint serine/threonine kinase)
- CCNA2 (cyclin A2)
- CCNE2 (cyclin E2)
- CCNF (cyclin F)
- CDC20 (cell division cycle 20)
- CDC25A (cell division cycle 25A)
- CDC42 (cell division cycle 42)
- CDC6 (cell division cycle 6)
- CDCA3 (cell division cycle associated 3)
- CDK1 (cyclin dependent kinase 1)
- CDKN3 (cyclin dependent kinase inhibitor 3)
- CENPA (centromere protein A)
- CEP55 (centrosomal protein 55)
- CIT (citron rho-interacting serine/threonine kinase)
- CKS2 (CDC28 protein kinase regulatory subunit 2)
- CSRP2 (cysteine and glycine rich protein 2)
- DBF4 (DBF4-CDC7 kinase regulatory subunit)
- DDIT4 (DNA damage inducible transcript 4)
- DEFB1 (defensin beta 1)
- DLGAP5 (DLG associated protein 5)
- DTL (denticleless E3 ubiquitin protein ligase adapter)
- E2F2 (E2F transcription factor 2)
- ESPL1 (extra spindle pole bodies like 1, separase)
- FABP5 (fatty acid binding protein 5)
- FEN1 (flap structure-specific endonuclease 1)
- FGFR3 (fibroblast growth factor receptor 3)
- FOXM1 (forkhead box M1)
- GCLM (glutamate-cysteine ligase modifier subunit)
- GINS1 (GINS complex subunit 1)
- GINS2 (GINS complex subunit 2)
- GLIPR1 (GLI pathogenesis related 1)
- GTSE1 (G2 and S-phase expressed 1)
- H2AX (H2A.X variant histone)
- HMGB2 (high mobility group box 2)
- HSPA14 (heat shock protein family A (Hsp70) member 14)
- ID3 (inhibitor of DNA binding 3)
- ITGAE (integrin subunit alpha E)
- KCTD12 (potassium channel tetramerization domain containing 12)
- KIF14 (kinesin family member 14)
- KPNA2 (karyopherin subunit alpha 2)
- LMNB1 (lamin B1)
- LSM1 (LSM1 homolog, mRNA degradation associated)
- MAD2L1 (mitotic arrest deficient 2 like 1)
- MCM10 (minichromosome maintenance 10 replication initiation factor)
- MELK (maternal embryonic leucine zipper kinase)
- MICB (MHC class I polypeptide-related sequence B)
- MKI67 (marker of proliferation Ki-67)
- MLLT11 (MLLT11 transcription factor 7 cofactor)
- MT1E (metallothionein 1E)
- MYBL2 (MYB proto-oncogene like 2)
- NAT1 (N-acetyltransferase 1)
- NCAPH (non-SMC condensin I complex subunit H)
- NLRP2 (NLR family pyrin domain containing 2)
- NUSAP1 (nucleolar and spindle associated protein 1)
- OIP5 (Opa interacting protein 5)
- PBK (PDZ binding kinase)
- PGAM1 (phosphoglycerate mutase 1)
- PGK1 (phosphoglycerate kinase 1)
- POLE2 (DNA polymerase epsilon 2, accessory subunit)
- PPP2R1B (protein phosphatase 2 scaffold subunit Abeta)
- RACGAP1 (Rac GTPase activating protein 1)
- RBM47 (RNA binding motif protein 47)
- RGS2 (regulator of G protein signaling 2)
- RRM2 (ribonucleotide reductase regulatory subunit M2)
- SFPQ (splicing factor proline and glutamine rich)
- SHCBP1 (SHC binding and spindle associated 1)
- SLC2A5 (solute carrier family 2 member 5)
- SNRPG (small nuclear ribonucleoprotein polypeptide G)
- SPC25 (SPC25 component of NDC80 kinetochore complex)
- SRGN (serglycin)
- SRSF3 (serine and arginine rich splicing factor 3)
- SRSF7 (serine and arginine rich splicing factor 7)
- SUB1 (SUB1 regulator of transcription)
- TF (transferrin)
- TMPO (thymopoietin)
- TUBA4A (tubulin alpha 4a)
- TUBB2A (tubulin beta 2A class IIa)
- TUBG1 (tubulin gamma 1)
- UBE2N (ubiquitin conjugating enzyme E2 N)
- YKT6 (YKT6 vesicular SNARE protein)
